Organism: Homo sapiens
Source: Harmonizome dataset CM4AI KOLF21J CRISPRi Gene Perturbation Atlas
Set type: gene perturbation
Association: gene-gene perturbation associations by differential expression of gene A following perturbation of gene B
Measurement: gene expression by RNA-seq

Increased expression (271):
MEP1A, DCAF4L2, TNNI1, BTLA, WNT3A, CCNB3, MYBPC1, ADTRP, CDKN2B, LMO1, AADACL3, MTTP, CD14, SIGLECL1, KLHL35, FER1L6, COX4I2, HLF, RNF17, SLC6A18, COL20A1, LURAP1L, CARD18, SLC5A9, FGD2,
PTH2, LRG1, OLFM4, SLC37A2, AVP, ATP1A4, OIT3, MAS1, FAM9C, CCDC87, BTBD16, ZC2HC1B, PITX1, ANKRD30B, MISP, SOWAHB, GRIA2, SIRT2, SHCBP1L, GPR25, ARSF, RFPL2, UBE2U, NRROS, ADAMTSL2,
LCN10, MEIKIN, DCST1, ZC3H11C, GBP3, ST6GALNAC1, PLN, RHCG, OR2T8, TBC1D3L, SAG, MYEOV, RTL1, ARMCX5-GPRASP2, C15orf62, PTH1R, STING1, PRRT1B, CFAP97D2, CTXND1, UBE2L5, SEPTIN12, H2BW1, H2AP, FLACC1,
PLPP4, HJV, PLAAT4, ABCA9, GATA2, GATA4, CCR4, PRR18, KCNT1, C10orf67, ULBP1, CATSPER3, CKM, AMBP, PCDHB10, SLFN14, OR2A5, CCR8, CLEC17A, SDR16C5, LRRN4CL, IL16, PXDC1, BEST3, COX8C,
OR10AG1, PABPC1L2A, FGFBP1, OR2D3, SPAG4, ELAVL4, GPD1, DCLK3, APOF, RUMY3, ISL1, LCN1, ZMYND15, ZMYND12, HSPB2, TEKT1, DMTN, AGR2, ZFP92, ANKRD66, CHRNA1, SAMD7, ALOX15B, PTPN22, CARD9,
ENDOU, IFITM5, CXCR6, DGCR6, CXCR5, KAZALD1, HPX, BTNL9, SLC6A17, TDRD10, SPINK9, TAF7L, SYNE3, SCPPPQ1, GRIN1, C2CD4B, C2CD4A, FNDC8, GAL3ST2, SCN3A, BIN2, SLC38A3, LOXHD1, LY6G6D, MSMP,
GREM1, ANXA8, CITED1, GBX1, IFITM10, SLC17A1, GPRC5A, LY6G6C, SIDT1, AHSG, DNAH8, RAB7B, CFI, GPRC6A, SOSTDC1, TMEM86B, CLEC9A, ASAH2, CYP2J2, MUC5AC, APOL3, PATE2, SCNN1B, GH2, TRPM1,
FGF16, IFT74, IQCJ, SFN, ELFN1, HRH3, SERBP1, GABRE, APOA1, SAMD10, PRKD1, LRRFIP1, ATF7IP, CYP27B1, F7, KIAA0586, SAP30BP, PGM2L1, FDFT1, MYOZ1, ZNF750, AHNAK2, CAGE1, RAB3IL1, ZFP57,
EEF1AKMT3, DCAKD, VTI1A, NDC80, PMPCA, SLC37A3, CNIH1, ADGRA2, PIGO, ZC3HC1, PDPK1, ZFAND6, PPP2R5B, ZDHHC24, MATCAP2, C5AR1, ARID5B, RNF227, FBXO32, RPS20, SIX1, GPAT2, POLR2J2, TMA7, ECM1,
HPGD, CENPX, LZTR1, TBC1D25, CLDN12, XPO4, PRDM2, HSP90B1, CCDC18, ZDBF2, NUP98, PHLDA3, UBOX5, TRAF3, WDR83, FAM13C, SVOPL, NUP43, LMO7, H2AZ2, NINJ1, LRP5, BSCL2, ENTPD7, PSMA1,
CUL5, INPP4B, LINGO3, PZP, FNIP1, AUTS2, KIAA0319L, ZNF586, KHDC4, DDX23, ZCCHC7, KLHL7, TRPM7, GNAI2, GMPPB, OR2A14, SCLT1, CCDC8, ANKRD18A, MED11, SLC50A1

Decreased expression (124):
SPACA6, ABCA12, BIK, PEX12, OSCP1, FTCD, ARC, PATL2, AKR1D1, DNAH10, IQCN, RNF222, EQTN, PKP3, FRMD1, KYNU, LHX6, ALPK2, CD164L2, EPHA5, GRAPL, VSTM2A, GREM2, CASS4, UNC93A,
HNF1B, MMD2, SLC10A4, ACP7, FAM131C, MYH7B, GCOM1, PNPLA7, DDIT3, GMPR, ARHGAP11B, TRANK1, MRM1, PPP1R36, ZNF630, RAVER1, FBN2, HSBP1, RESF1, CHPT1, GNG2, RMND1, ZP3, PTBP2, NPFFR2,
ZNF823, SEMA3F, NUDT8, C3, KLB, LIMS2, KCNIP2, CAB39L, TRA2A, DEDD, FLYWCH2, NOX4, ACER2, VTI1B, PCDHB13, SNAI1, UBXN2B, STEAP1, ERICH1, CDK5R1, ARL11, CCDC178, ILDR2, IQUB, DNAJA2,
FOXP1, ERG, CDH2, ASCC3, TMEM163, MXRA8, FGF2, TRIL, PSMD7, HSPB8, SPDYE17, RAB3B, CRYBB1, GNAI3, CBLN1, NMD3, TAFA5, DCUN1D1, FRMD3, THADA, LCA5, CCDC39, HNRNPD, BORCS6, ZNF354B,
VPS16, RIOX2, C9orf78, TMEM50B, TNFRSF21, EXT1, SARNP, COQ2, SETD4, GEMIN2, RALB, ARMCX3, RFESD, ARHGAP24, ADAMTS4, TAC1, FAM86B1, HELLS, SGTB, ZNF70, FHL2, LRIG1, CFAP46, OSBPL2

Set: CHST7
carbohydrate (N-acetylglucosamine 6-O) sulfotransferase 7. This gene is a member of the Gal/GalNAc/GlcNAc (galactose/N-acetylgalactosamine/N-acetylglucosamine) 6-O-sulfotransferase (GST) family. Members of this family encode enzymes that catalyze the specific addition of sulfate groups to distinct hydroxyl and amino groups of carbohydrates. The encoded protein catalyzes the sulfation of 6-hydroxyl group of GalNAc in chondroitin. [provided by RefSeq, Aug 2013] (NCBI Entrez Gene Database, 56548)
